# MCF7 BMS-754807 100NM 24H

Organism: Homo sapiens
Source: Enrichr library Sciplex Drug Perturbation Signatures 2025
Set type: genes differentially expressed after treatment with a drug or compound
Resource: https://jaspar.elixir.no/

Up-regulated or higher (499):
ARRDC1, NBEA, RALGAPB, STK38, TXNIP, ATXN3, SLC12A2, RBM3, XBP1, MCCC2, DOCK9, DBNDD1, GRB2, OTUD7B, GNAQ, ABAT, H3-3B, SH3BGRL, APPBP2, NTN1, YBX3, GNA14, THSD4, LMX1B, STARD13,
PHGDH, NR1D2, IRS1, PTPN12, NDUFB11, INHBB, SLC6A14, YY1, TM2D1, PPFIA1, EPC2, CUL4B, OSBPL10, IQANK1, DCDC2, NXNL2, CDK14, PUM2, ZFP64, MB21D2, KAT6B, PKP4, SNX29, PDZRN3, EPPK1,
TRIM28, PTPN13, BAZ1A, ZCCHC14, STAG2, DIP2C, NCOA4, TMEM267, SPDEF, USP42, ZER1, NEDD4L, ATP6V1C1, TAF7, CMYA5, MAZ, GRTP1, ZNF217, KLHL8, GPRC5A, PHACTR2, FXYD3, CLTA, RAB21, ATP2B4,
CPPED1, PBRM1, EVL, RNF103-CHMP3, RNPS1, CNNM1, MAPKAPK2, SF3B1, POTEF, CHD1, PSPC1, THRAP3, MAP3K14, AHNAK, DSPP, NUMB, EEF2, NXN, EPS15, RSBN1, ARB2A, FLVCR2, MAP4, CNKSR3, H2BC5,
DDI2, TSPAN15, NECTIN2, RALGAPA1, PDPK1, BPTF, TYW2, DDX50, LYRM2, ALCAM, CDK19, ZDHHC7, BCKDK, APBB2, RPS16, ESR1, TRIO, OTUB1, FLNB, SMG6, TOM1L1, EIF2AK2, DHX40, KDM2A, RPL30,
SMIM14, CYBA, GOLGA2, PAWR, NRBP1, PLEKHA6, TP53, PBX1, GOLGB1, HIP1, FZR1, AASDH, ELF3, GATA3, MALRD1, ECI1, TRAM2, ACOX1, ZBTB37, NPAS3, ZXDC, NPEPPS, LATS2, NT5C2, MCL1,
CCSER2, AGAP1, CHD8, RPS20, LARGE1, PABPC1, HMGA1, SMURF2, RICTOR, ZNF451, TNFRSF12A, TJP1, DRAM1, CPA6, DTNA, N4BP3, ATP8B1, NAV1, ZNF292, RALGAPA2, ARIH1, BCAS4, EIF3E, ZKSCAN1, RNF115,
RPS19, RPL35, HS6ST3, ZNF33A, LETMD1, RPLP0, RNF213, KMT5B, EP300, ICA1, AFDN, LSM14A, COP1, RPL19, VAV3, SEMA4B, RPS5, SF3B2, FCHSD2, TET3, ATP9A, RPL15, SHANK2, MPHOSPH8, SLC35A4,
PCSK6, DENND5B, SYDE2, RMND5B, EHMT2, RAB25, ST8SIA4, STC2, LLGL2, LRP10, MAST4, KRT18, NFATC3, INPP4B, CREBBP, PPP1R13B, TOGARAM1, HECTD1, TMEM126B, ATG7, FBXO42, ACTG1, DENND1B, XPR1, FIS1,
GLB1, DNAAF5, ERBB3, MACROH2A1, FBXL20, RPL36A, GSTM3, CBFA2T2, PGCKA1, RXRA, ARPP19, LCMT1, CBR4, MAVS, LTAP1, TBC1D9, SIPA1L2, MLXIP, HSPB1, FRS2, ECE1, PLEC, RLF, UBXN7, PPP6C,
S100A13, DCAF6, NDUFAB1, FNBP1, DNM1, RPL39, CEP350, N4BP2L2, VGLL4, IQSEC1, RPS29, LRP1B, PICALM, PLXNA4, ACYP2, EPB41L2, ZFHX3, SLC19A2, FUS, CDYL2, ZFYVE16, TCEAL4, SLC23A1, MAPK1IP1L, ZMYND11,
MAPK6, MARCHF7, MYO1D, P4HB, QRICH1, SETD2, KRT8, AHCYL2, FGF13, PTPRK, PIP5K1A, KANK2, SIRT1, MRPL41, RPS3A, ATP6V1G1, ELOVL2, RABEP1, DAAM1, SIPA1L3, RET, MYOF, SDC4, ZNF41, BID,
COMMD1, ULK1, BRWD1, SPOPL, LRRC58, OSBPL2, CAMK1D, CDK6, SMAD2, RACK1, ABHD2, PTMA, FAM193A, TMC4, SLC25A24, FAM120A, ATXN1, ADAR, AOPEP, TRAK1, EXOC4, RPS15A, RHBDF1, FREM2, CEP95,
SYTL2, RAP1A, KATNIP, GPR137C, CLDN3, BAMBI, PPP2R2D, LPCAT1, PKN1, MBOAT1, EMC2, CCSER1, TMSB10, INSR, AFF1, FAM110A, RPL11, RARS1, TRIM56, FOXP1, TOP3A, MUC16, CLDN4, CA12, NCOA1,
SESTD1, SHISA9, MAP4K3, ATP5MJ, RNASET2, RPL9, PPP1R15B, GREB1L, RPL37A, PARD3B, G3BP1, CCDC88C, BICDL1, RNASE1, UBP1, CRIM1, RPL13A, IFIH1, AHI1, ELOF1, SARS2, CXXC5, COA1, RNF38, ARMC9,
CLK4, PREX1, GRAMD1A, ATP2C1, TNRC18, BCAS1, FMN1, DOP1A, TUBB8, EEIG1, SH3BP5, CRKL, ATMIN, HIBADH, FLOT2, MYO9A, EPRS1, JMJD1C, NSMCE1, SLC35D2, EIF2AK3, PLXDC2, TACC1, ZNRF3, ZCCHC7,
ATOSA, PSMC4, RPL10A, RPL29, NEDD9, RUNX1, MACF1, PLEKHA7, RPL12, DMWD, PTPRG, PEAK1, PTPN21, PPT1, ZNF609, IPO7, OGDH, MYO5C, PDPR, SOCS4, SLC38A1, COX4I1, ZNF248, PDLIM5, PCMTD2,
TLK2, KAT6A, NIPAL2, APOD, HMGN1, UBE2H, AP2A2, BMPR2, UGDH, PARD6B, HIVEP3, SPRED2, BCAS3, RPSA, TYW1, COPA, GOLGA4, CACNG4, CTBP2, METTL2A, ZNFX1, PATJ, KHDRBS1, RPL18, AHCYL1,
BABAM2, SNED1, APP, PDE7A, ELAPOR1, CLU, CREBRF, CUL7, FRMPD1, CLTB, SQSTM1, MYH9, UBN2, CELSR1, SMAD3, PTPRF, TPD52L1, TMEM64, INPP5A, NUDT3, GAN, RAPGEF1, SGMS1, SLC25A25, BOD1L1,
WWTR1, SPATS2L, ANKRD50, DNAJB6, MAP3K3, UGCG, DNM2, ADCY1, UBR2, RBL2, ZFP36L1, RPS27, CPT1A, KLHL24, TAOK3, SCUBE2, RPS17, LGALS12, COL5A1, MACC1, SLMAP, PDZD2, GALNT11, ZDHHC24

Down-regulated or lower (500):
AAK1, ACTN1, ADAM10, ADARB1, ADI1, ADIPOR2, AGO2, AGR2, AK1, AKAP13, AKAP9, AKR7A2, ALMS1, AMMECR1, AMZ1, ANKFY1, ANKRD11, ANKRD13C, ANKS1A, ANKS1B, ANLN, AP3B1, APLP2, APOLD1, AREG,
ARHGAP11B, ARHGAP35, ARID2, ARID4B, ASCC3, ASF1B, ASH1L, ASPM, ATAD2, ATL3, ATP2A2, ATP2B1, ATP5F1D, ATP5F1E, ATP5MC1, ATP6V0D1, AURKA, AUTS2, AVL9, AZIN1, B4GALT1, BASP1, BAZ2B, BCAS2, BCL2,
BCL9L, BCLAF1, BIRC6, BLM, BMP7, BRAF, BRCA2, BRI3BP, BRIP1, BSG, CADM1, CADPS2, CALM1, CALR, CALU, CANX, CARMIL1, CASK, CBX5, CCDC171, CCDC47, CCDC7, CCNT1, CCT3, CCT4,
CD59, CDC25C, CDK13, CDK5RAP2, CDK8, CDR2, CDV3, CENPE, CENPF, CENPP, CEP128, CEP192, CEP55, CERS6, CHD6, CHD7, CHD9, CHRNA5, CKAP2, CKAP5, CLASP1, CLTC, CMSS1, COG5, COL4A5,
CPEB3, CRABP2, CRY2, CSE1L, CSNK2A2, CTSD, CYB561, DCAF7, DDAH1, DDX5, DDX6, DFFA, DGKH, DHDDS, DHX15, DHX9, DIAPH1, DIAPH2, DIS3L, DLG1, DLG5, DLGAP5, DNAJC1, DNAJC22, DNAJC5,
DSCAM, DSG2, DST, DSTN, DTD1, DTNB, DTNBP1, EDRF1, EEF1A2, EFTUD2, EIF4B, EIF4G1, EIF5AL1, EIPR1, ELOVL6, ELP4, EMP2, EMSY, ENSA, EPHA4, EPHA7, ERBB4, ESYT1, EXPH5, EXTL3,
EZH2, EZR, FAM120B, FAM168A, FAM222B, FANCC, FANCI, FBXL17, FBXO11, FBXO34, FGF12, FKBP4, FKBP5, FNDC3B, FRYL, GALNT15, GALNT2, GALNT3, GAPDH, GATAD2B, GCN1, GFRA1, GLYR1, GMPS, GNGT1,
GPBP1, GPSM2, GREB1, GRHL2, GSK3B, H1-10, H2AZ1, HACD2, HDAC4, HDGF, HDLBP, HECW2, HIPK2, HIPK3, HMCN1, HMGB1, HNRNPA2B1, HNRNPAB, HSP90AA1, HSP90B1, HSPA5, HSPA8, HSPD1, HUWE1, IARS1,
IFI6, IGF1R, IGF2R, IGFBP5, IGSF1, IMMP2L, IMMT, ITGB1, ITPRID2, JARID2, JPT1, KIAA1671, KIAA1958, KIF11, KIF1B, KIF20B, KIF2C, KIF5B, KMT2A, KNL1, KPNB1, KTN1, KYNU, LAPTM4A, LAPTM4B,
LARP1, LDLR, LDLRAD4, LGALS3BP, LMNB1, LOC112694756, LRBA, LRIF1, LRPPRC, LURAP1L, LY6E, MACROD2, MAN2A1, MAP3K1, MAP3K20, MAP7, MARK3, MBD5, MBNL1, MBTPS1, MCM4, MCM6, MCM7, MDN1, MED13,
MED13L, MIS18BP1, MKI67, MKLN1, MLEC, MLLT10, MRTFA, MSI2, MTHFD1, MTHFD1L, MTPN, MTR, MUSK, MYL6, MYO16, MZT2A, NAALADL2, NALF1, NCAM2, NCAPD2, NELFA, NEMF, NFAT5, NFATC2, NHP2,
NHSL1, NOL11, NONO, NOP58, NOS1AP, NRCAM, NRDC, NRIP1, NSD2, NSMCE2, NUP107, NUP205, NUSAP1, OLA1, OSBPL1A, PAFAH1B1, PAICS, PALS1, PBX3, PCBD2, PCDH7, PCDHB16, PCED1B, PCLO, PCMT1,
PDCD4, PDE8A, PDSS2, PERP, PFKP, PFN1, PGRMC2, PHC3, PKIB, PKM, PKN2, PLCB1, PLEKHF2, PMEPA1, POLK, POLR2A, PPA2, PPIB, PPM1D, PPM1E, PPM1H, PPP2R2A, PPP3CA, PRC1, PRKCA,
PRKCE, PRKDC, PRPF3, PRR11, PRRC2B, PSMD6, PSMD8, PTBP3, PTGES2, PTGES3, PTP4A1, PTPRA, PUS7, PXDN, QKI, QPRT, RAB10, RABGAP1L, RAD51B, RAD51C, RALY, RANBP9, RAP1B, RASSF8, RBM15,
RBM47, RC3H1, RDH11, RERG, REST, REV3L, RFC3, RFX7, RNASE12, RNF168, RNF24, RPL23A, RPRD1A, RPRD2, RPS15, RPS2, RREB1, RRM2, RSF1, RTF2, RTN3, RTN4, S100A10, SAMD12, SAMD8,
SAPCD2, SCAI, SCD, SCLT1, SDK1, SEMA3B, SEMA3C, SERPINA2, SERPINA3, SETD5, SFPQ, SH3RF1, SIDT1, SKA2, SKIC3, SLC19A1, SLC39A6, SLC4A7, SLC7A2, SLC7A5, SLX4IP, SMC1A, SMC4, SMG1, SND1,
SNRNP200, SOD2, SPIDR, SRGAP2, SRRM2, SSBP4, SSH2, SSR1, STIL, STIM2, STIP1, STK39, STX8, SUCO, SUGP2, SULF2, SUPT16H, SYAP1, SYNE2, SYT1, TAC4, TANC2, TANK, TASOR2, TASP1,
TBL1X, TBL1XR1, TCERG1, TCF7L2, TEX14, TEX2, TFDP2, TFF1, TFF3, TFRC, THADA, THBS1, TIMELESS, TK1, TM7SF3, TMBIM6, TMED10, TMED9, TMEM131, TMEM245, TMPO, TNK2, TNPO2, TOB2, TOP2A,
TOR1AIP2, TPBG, TPI1, TPM4, TPR, TPX2, TRAP1, TRAPPC9, TRIM33, TRIM37, TRIP12, TRIQK, TRPM7, TRPS1, TTLL10, TUBA1B, TUBB, TUBB4B, TUBD1, TXN2, UBAC2, UBAP2, UBE2G2, UBE2J2, UBR5,
UBTF, UIMC1, UNK, USP13, USP15, USP32, USP6NL, USP8, UVRAG, VPS35L, VPS53, VRK1, VTI1A, WASF2, WDR26, WNK1, XPO1, XPO5, ZBTB35, ZDHHC14, ZDHHC20, ZMYND8, ZNF106, ZNF367, ZNF75A
